# artemisinin

Organism: Homo sapiens
Source: DSigDB
Evidence: expression signature from Connectivity Map microarrays

Down in PC3 cells (2):
- APP (amyloid beta precursor protein)
- TAF15 (TATA-box binding protein associated factor 15)
